# Smarca4 Rescue Profiling Rna GSE132291 1

Organism: Homo sapiens
Source: Enrichr library RNAseq Automatic GEO Signatures Human
Set type: genes differentially expressed between conditions of a GEO RNA-seq study

Up-regulated or higher (250):
FN1, PRKAR2B, FHIP1A, LIFR, FAM89B, PEA15, COL6A1, VEGFC, SSBP3, CLTCL1, SERPINB7, IL1B, DMBT1, GABRB3, RP11-100G15.7, RUNX2, PDE3A, BCAR3, TSPAN5, NUMA1, PRSS23, HEG1, COL5A2, DCBLD1, SMIM3,
AFP, P2RX6, SAMD9, QSOX1, OBSL1, ITGA4, ATP1A1, CDS1, MAGED1, EFEMP1, MT1X, SYTL2, EVL, TNC, DNER, DOCK4, ADAMTS15, TCEA2, SRPX, RASSF8, MAFB, ANXA8L1, FLI1, GBP3, RTL8B,
MMP2, PPP1R3C, ATP8B4, AP2M1, S1PR3, PCDHGB5, TGM2, STC1, PTPN14, DKK3, TPM2, FOSL2, ANXA10, CHST3, NOTCH2, NPC2, SPOCD1, GFOD1, LGALS3BP, CCN1, TRHDE, FLNA, BMP1, B4GALNT4, BANK1,
HYCC1, FAM229B, ZEB2, OFD1P2Y, LYPD1, NNMT, CCBE1, SOX7, GLS, DBN1, LAPTM4A, SOCS2, CDH2, MSX2, KLHDC8B, ZCCHC24, EEIG2, CARD11, THRB, TGFB1, C14orf132, HIVEP3, GSDME, PALMD, LTBP3,
CDK14, CTSH, SMAD7, NAV1, MFGE8, TGFBI, SLC16A3, HERC3, SNX30, ADAM15, CCDC136, SNAI2, BCAM, PHLDB2, SLC2A12, CHST15, C3, PARVA, C1R, OSBPL6, TPST1, GLIPR1, LPCAT2, SHC3, TNIK,
MOXD1, PI4K2A, RASA3, HIVEP2, PLCG1, DYNLL2, RALB, SERPINB4, IGFBP7, PLPP3, CD59, ROS1, DSE, PLOD2, MBOAT7, POPDC1, APLP2, GBP1, PLXNA1, TUBA1A, PLEKHG5, NFKBIZ, S1PR1, DUSP10, HK1,
NIBAN2, STK33, FHOD3, SLAMF7, IFI16, PINK1, CCDC71L, HMCN1, SMPD1, CERKL, TGFBR2, THBS1, IER5, BACE1, ROBO1, ITM2C, PLEKHA2, LIMCH1, TIMP2, NLRP1, FBN1, SMARCA4, S100A13, PITX2, CTSD,
CTSA, TNS1, SERPINE2, TRABD2A, EPHA5, FYN, EXOC7, ARAP3, BDNF, SEMA3F, ZFP36L1, ZNF365, HTRA1, TBX3, PTPRE, LRRC41, TIMP1, ATP10D, MT2A, GABRE, ACSL4, SAMD15, RBMS3, ADAM19, LTBP2,
ARK2C, NCKAP5, EPHA4, COL12A1, PLCXD2, EDIL3, ACO1, CUL4B, ZMIZ1, MAML2, ATP13A2, RAB8B, FSTL1, RGS4, ARHGEF17, PDLIM7, ALX4, ACTN1, SLC16A2, MOCS1, SLC22A17, PITPNM3, PALM2AKAP2, P4HA2, PBX1,
ARHGEF40, IFT57, CTSC, CDH6, CNN3, GALNT1, EFNB3, SYNPO, GGT4P, MDGA1, DLC1, NBPF10, PPP2R3A, SH3BGRL3, ENOX1, FRMD6, DIO2, PCDH18, ARHGAP31, SAMD9L, NCOA4, COL5A1, GABRA5, CYP2U1, FBXO32

Down-regulated or lower (250):
ABCC4 ACSM3 AGFG1 AKAP12 ALDH1A3 ALKBH2 AMN1 AMOTL1 ANKS4B ANXA13 AREG ARHGAP8 ARRB1 ARRB2 ARRDC2 ATL2 ATP6V1E2 B3GNT3 B4GALNT1 B4GALT4 BACE2 BAIAP2L1 BCAS1 BCL11B BICDL1
BLVRB BTG3 C17orf58 C1GALT1 C2orf72 CA12 CA8 CACNA1D CAMK2D CCDC121 CDH17 CDR2L CEACAM6 CEP126 CERS6 CFAP418 CGN CH17-296N19.1 CHCHD10 CHDH CLDN3 CLMN CNTNAP3 CNTNAP3B CNTNAP3P2
COBL CPLX2 CRYM CYP24A1 CYP4F12 CYP4F3 CYSTM1 DAPK1 DBNDD2 DCLRE1A DEGS2 DEPTOR DHODH DIPK1B DPH6 DSC3 DSCAML1 DSTNP2 DUSP5 DUSP9 EAF2 ELF3 ELOVL7 EML4 EPB41L4A
EPCAM ERBB3 ETV4 FA2H FAM135A FBXO45 FCGBP FCHO1 FGB FGFR4 FGG FOXA2 FOXA3 FOXC1 FST FTCDNL1 FXYD2 GALNT14 GALNT4 GCLC GCNT3 GDF15 GLI1 GPX2 GTPBP8
HHEX HILPDA HLA-DMB HNF1A HNF4G HORMAD1 HUNK HYKK IFNGR2 IGSF11 INHBB ISYNA1 ITGA6 KANK1 KANK3 KCNF1 KIAA0319 KIAA1958 KLF4 LIMD1 LIPH LRATD2 LRP5 LRRC23 LRRC8B
MAP3K15 MBOAT1 MBP MCU MEIOB MEIOC MGAM MST1R MUC5AC MYH14 NALF2 NCOA3 NEBL NEK3 NHLRC2 NKD2 NMNAT3 NR0B1 NR5A2 NUP58 OCLN OSBP2 OSGIN1 OSGIN2 PALD1
PARD6B PARM1 PCSK6 PDLIM5 PDSS2 PER2 PIR PKP4 PLCH1 PLCXD3 PLS1 POC1B POF1B POLR2C POLR3G PPEF1 PPL PPP2R2C PPP2R5A PROSER2 PTER PTPRH QSOX2 RABGGTB RAP1GAP
RASEF RASGEF1A RBFOX3 RBM24 RDH10 RGS20 RNF13 RNF144B RP11-104G3.2 RP11-111F5.5 RP11-403F21.4 RP5-862P8.2 RPAIN RPP25 RYR1 SAMD5 SCARA5 SCEL SDR16C5 SEC11C SFXN4 SHROOM3 SHTN1 SLC12A2 SLC29A2
SLC35F3 SLC36A4 SLC4A11 SLC66A3 SMIM13 SNAPC5 SPDEF SRXN1 SSX2IP ST6GALNAC1 STEAP1 STEAP2 SYNPO2 SYT17 TC2N TERT TESC TFAP2C TFCP2L1 TJP3 TLR6 TMC5 TMEM126B TMEM144 TMEM170B
TMEM65 TMTC2 TNFRSF10A TNNI3 TOX3 TRIM9 TSPAN13 TSPAN33 U47924.6 UBASH3B UBE2E2 UNC13A USP53 VAV3 VGF VIL1 WDR17 WDR35 WSCD1 YRDC ZCCHC10 ZDHHC23 ZNF542P ZNF544 ZNF850

Study: GSE132291
